Organism: Homo sapiens
Source: Enrichr library LINCS L1000 Chem Pert
Set type: genes differentially expressed after treatment with a drug or compound
Resource: https://clue.io/

Up-regulated or higher (92):
CLCNKB, ISOC1, EDEM3, DPYSL3, IGFBP1, EPPK1, NAXD, DNAJC24, EIF6, CBFA2T2, EIF2B3, NTRK2, CPNE6, ATP2C1, ADRA2A, HDAC6, UTP14A, C6orf47, KCNMA1, BATF, CCR1, JAK1, ICAM1, ERG28, DAP,
EIF2S2, DKK3, CACNG4, ANXA11, AIMP2, APOE, REX1BD, ACTL8, EPB41L2, LOX, ADRA2B, NABP1, GLRX3, ATP2B3, BCLAF1, NFIB, HLA-DRA, FPGS, DDX28, PTPRC, CCND3, KIF5C, DNAJC9, ARL4C, ATP11A,
ARL4A, ABCA5, DDX31, CDC40, GYG2, COQ8A, DRAM1, COL4A6, ADCY2, SH3BP5, INVS, ACTL7B, UBQLN2, IGFBP2, HSPG2, EP400, ATP2B1, INPP5B, ZNF821, ACAA2, DDB2, ST3GAL5, RNF34, CASP1, ALG12,
CA4, DSG2, OGFOD3, GNL3L, JPT2, PVR, CHD8, CARMIL1, DDIT4, ITGA2B, WASHC3, RHOV, RTN3, ACKR4, GH1, HNRNPA3, CCDC22

Down-regulated or lower (66):
ABCC3 ABR ADGRE3 ANKRD12 ANO3 APLNR ATP6V1D ATP8B4 ATXN2 BCAT2 CAPZB CCDC15 CCKBR CCL8 CCZ1 CD81 CDC42 CEP164 CHIC2 CIAPIN1 CRLF1 CRYBB1 CRYZ CYP3A43 DHRS9
DR1 DYNLL1 EBP ECPAS EDA2R EML3 GNAS GP2 HFE HSPH1 ICAM3 IL1B ILF2 INPP1 IPPK ITGB3BP KIAA0319L KLHL27 L1CAM MELK MRM1 MTCL1 NPEPL1 NPRL3 NRAS
PAGR1 PGRMC1 PPIA PPIC PPID RERGL RFX5 RNH1 RPA1 RREB1 SCP2 SEC61A2 SNTB2 SOX11 STAT5B VAPB

Gene list: CPC018 HEPG2 6H-dorsomorphin dihydrochloride-10.0
